MYLK KNOCKDOWN MOUSE GSE14525 SAMPLE 1887
Mus musculus, KEA3, kinase perturbations GEO library

Content: genes that change after a single kinase is perturbed (GEO study)

Genes (348):
Nxph3 Slurp1 Iqcg Rarb Clec4d Adamts8 Coxfa4l3 Ccr7 Phf12 Gm11783 Adam8 Sell Il2rb Adamts20 Slfn1 Hsph1 Hacd4 Slc23a2 5830453J16Rik Sdc4 Cd19 Serpina3g S100a9 Il17ra Pfn1
Rnf38 Upk1b Basp1 Sptssb 2810455B08Rik Abhd10 Aldh1a2 Mpp1 Mctp2 Klra7 Egr2 Arhgdib Ddit4 GM19729 Mirt1 Myh7 BC005685 Jun D1Ertd564e Cd300lb Pgam2 Cfap46 Utrn Dnajb1 Clcn4
Klra17 Rspo1 Ctse Alox12 Etv5 Hspa1a Cirbp Btg2 Cmah Klhl42 Gpr174 Slc35a5 H2-Q10 Ppp1r10 AI447881 Tcf23 Csf3r Slc18a2 E030016H06Rik Treml4 A730046G19Rik Dyrk1a Kcnb1 Prss22 Neurl3
Sgpl1 E030047P09Rik Hipk3 Plcxd2 Gpr171 Gpr18 4833428M15Rik Nes Hpcal4 A630001G21Rik Il1b Lrrn4 Xiap S100a8 Slc6a4 Muc16 Mxd1 Cd200 Adamtsl5 Sfrp2 Hspb1 Asb14 Rassf9 Bpnt1 Mrgpra2a
Tuba8 Gm2223 Il18rap Fosb C230085N15Rik St3gal4 Zfp354a Ms4a4c Tnfrsf12a Ppbp Slfn4 Klrk1 Gm19935 Slc28a2 Clec1b Megf11 C80889 Gm10700 Gp5 Clec3b Pou2af1 Slpi Clec11a IL1F9 Itgam
Ugcg Sfrp1 Ifitm6 Fgg Cd79b Slc38a4 LOC432459 9530036O11Rik Gm3579 Syk Eda2r Msln Spib Ifi27l2a Lilrb4a Fos Cxcr5 Arid5a Olfml2a Ngp Snord104 Ms4a1 Tmem181a Calcrl Slc26a4
Timp1 5430404G13Rik Zswim4 Cd177 Nap1l3 Rtp3 4833444G19Rik Cep78 Adrb2 4833412C15Rik Trim8 LOC74457 Wdr19 Decr2 Max Upk3b Igfbp5 Pgf Zfp36 H2ac19 Mbnl1 Spata13 Nfe2l2 Cdkn1a Gp9
Tnfsf9 BC048546 Hspa1b Chia1 5730416O20RIK Gzmb Rgs18 Wfdc21 Mmp2 Snx29 9230114K14Rik Gan C78760 Klra8 Ccl5 Paip1 F5 Tnfrsf13c Reg3g Rsad2 Fam78a Chac1 Cd69 Gp1bb 2810040C05Rik
Tmem117 Cd79a Mmp8 Col1a1 Ptar1 Gm20735 Tubb1 Tlr1 Fgr 2900097C17RIK Igsf6 Cap1 Nfil3 Mid1 Batf Trim30d Stfa2l1 Areg 6030422H21Rik Rrm2 A330076H08Rik Plk3 Wdfy1 Prkci Steep1
E230012J19Rik Fyb1 Adgre4 A630035D09Rik Pstpip1 Cpeb4 2810433D01Rik Atf3 Ckmt1 Egr1 Pla2g7 Mmp9 Cbl Junb Cr2 Dubr Ripor2 Tapbp Azgp1 Creb3l1 Fam177a Gse1 Nhsl2 Alyref2 5830407E08Rik
G6pc3 Lamc1 Spx AU021760 Bank1 Emilin2 Cxcr2 Plek Tlr13 Ier2 Cyfip2 Mdh1b AB124611 Fcmr GM20034 Stk26 Gadd45g Dedd2 Cd300ld AI195381 Hipk1 Fbxl8 Iglc2 9230110K08Rik Sp3
Cd3g Def6 Spc24 Zfa-ps Fam81a Ccr1 Ramp3 Mylk Diaph3 Nfe2 Stap1 Tmem40 Klra3 Ggact Hpse AW107722 5033430J17RIK Cd59a Atp11a Nkg7 Lrg1 Polk Sntb2 Gm14290 Camk2b
A4galt Kcnh1 Il1r2 Ltb A530030E21Rik Rab4a Itih5 2410004I01Rik Ly6d H4c3 Pih1d2 Erg Nr4a1 Lrrc31 Psmb2 Stat4 Thbs1 Itgb6 Entrep1 Ptgs2 Gsr Tbc1d10c LOC624295 Pglyrp1 B3gnt3
Dlc1 Fcer2a Nkd2 Slc2a3 Spin2c Map2k6 Mt2 Arhgap31 Iglc3 Clec4e St8sia2 9530053H05Rik Itga2b AI661384 Siah2 Ifi209 Rasd1 Cert1 Crybg2 Gm32819 Gpc3 Prkag3 Slc6a9
